Organism: Homo sapiens
Source: Harmonizome dataset Carcinogenome Chemical Perturbation Carcinogenicity Signatures
Set type: small molecule perturbation
Association: gene-small molecule perturbation associations by differential expression of gene following small molecule perturbation
Measurement: gene expression by L1000 assay

Increased expression (285):
ABHD4 AMDHD2 CDK19 DYRK3 DHDDS CCP110 PRR7 POMT2 KLHL36 PFKL ODF2 CASP10 CRYBB3 KCNIP2 CDHR2 CDC45 CRYBG3 FUT5 APOBEC3F CCDC134 FGF17 GPD1 ZBTB32 PRH1 ABCD4
BLM SNX11 FERRY3 ABCF3 MUC3B CIDEC HMX1 KCNH4 GNG7 UAP1L1 LOC107987462 CCL13 CPAP SOCS3 CGB8 ZNF593 DROSHA ANKRD49 CATSPERH RDH5 PDE9A ZBP1 APH1B PDCD1 ACADS
EBF2 SNW1 MYBPC3 KCNF1 POU3F2 SMPD3 OSGIN1 MLC1 TRPM2 RIC8B HS6ST1 DMBT1 ITGA7 AMN DUX4 ASB6 NGB TLX1 MINDY1 ADGRB1 RGS9BP TENT5C BARX2 MORN1 PWWP3A
LOC102723996 GFER RTEL1 TRAIP ADGRF1 PTP4A3 TRIM9 GPATCH3 CHRNE CACNA1A PIM2 PLEKHA8 LHX5 A4GALT GNB1L NEUROG1 DOK3 TROAP ZNHIT2 TOB1 CNPY4 ASXL2 CCL1 NDUFS6 CEND1
TSC22D4 LAIR2 MTHFSD TPK1 MTMR12 CBX2 EVX1 PLCH2 ZC2HC1C SLC6A11 GUCA1B THAP3 EHMT1 JUND GRIP2 WDR62 CLDN4 REM1 TRMT2A ONECUT2 CRY1 SAMD14 SLC16A8 CAPN5 HROB
CACNA1B SSX5 GAST ZNF205 BATF LIPT1 PARVB ATP1A2 APOL6 DCLRE1B LEP CPLANE2 INF2 MYH13 HABP4 IL36A HOXD11 KCNK10 VRTN EXOC3 KCTD17 CHST8 DDX54 ODAD2 MKS1
SLC6A7 FASTKD1 ADAP1 PLEKHJ1 OXCT2 HOXD10 FER TPPP SH3BP1 GDF2 BOLA2B LMX1B VCPIP1 ABHD11 EPCIP CLCN2 CERS1 FAM114A2 FAM124B PCDHB13 ARPIN-AP3S2 EXD3 LIME1 PRMT7 BATF3
NPHS1 KCNC4 IGFALS FAM110D ZDHHC11B GATD3 ARL2BP PWP2 PIGQ CLSTN2 SMARCAL1 PRDM8 IQSEC3 LIPE ELP4 CYTH3 HBA1 KCNC3 PCSK5 GRM4 PRDM1 CLDN3 IQCE RNPEPL1 TXNIP
GRK1 PTDSS2 POMT1 PTGES3 ZMAT4 ATP6V0A1 MATN4 CYP2W1 ALKBH4 YJU2 TUBA1B IKZF4 MYO1A GJD2 ADISSP PUS7L TRNAU1AP RHOQ ADAMTS7 RFX1 GPR88 DNAH9 GLRX2 FAM120C EXO1
TBCCD1 PHF7 AZIN2 RAB40C SCTR CPNE7 REG3A CFAP410 SEMA4G OR10H1 POT1 TRMT61A HAAO ZNF428 AIRE MED16 PFKFB4 SNAPC2 ATP5IF1 ATXN7L1 EDA2R DBR1 ST8SIA4 DAPK3 CD40LG
TMEM120B PRKACG SMARCD1 MXRA8 OSBPL7 ERI3 IFNAR2 ADM2 FBXO40 GPR31 BNIP1 DNTT PKD2L1 OGFRL1 ZC2HC1A MNMIP1 NDOR1 OLA1 ELAVL3 DGKG DLX6 DEPP1 PYCR3 TIMM44 IMPDH1
NPAS1 CNNM3 RNASE12 ZNF688 SRBD1 PACS2 NT5C LTC4S AGFG2 TP53TG5

Decreased expression (77):
KRT14, PGAM4, PSMD10, DNAJA3, FN1, MSMO1, OXA1L, SCYL3, GMPR2, PRPF19, KRT7, APEX1, RPN2, ARL2, CTNND1, LOC124907782, RABGGTB, VSNL1, CTBS, CYP39A1, KRT17, ANXA8L1, BEX3, GNG5, MALT1,
PDIA3, GHITM, ZNF91, TEX10, SLC25A28, NDN, RGS18, NINJ1, BCL6, ZMIZ1, MMS19, DDB1, TIMP1, HMGCS2, RPL28, PGK1, SF3B2, KIF20A, ALDH7A1, EREG, EMC7, EIF4H, VKORC1, REL, GJA1,
IMPDH2, QARS1, CYFIP1, NNMT, STK26, CSNK2B, RAP2C, GNL3, SNRPB, H2AZ1, PRPS2, GPR87, APMAP, GRN, XRCC5, NIPAL2, TM2D1, CXCL13, IFITM3, CYB5A, MRPL49, USP11, S100A2, P3H2, CDC50A,
LOC114841035, PKM

Gene set: CRCGN015_MCF10A_48H:J06
vinyl toluene 11.11 um perturbation at 48 h in MCF10A (Carcinogenome)
